Gene list: BB-43-YQ76_0.1uM
Species: Homo sapiens
Database: Harmonizome dataset NIBR DRUG-seq U2OS MoA Box Gene Expression Profiles
Description: Dose=0.1uM, Oxymetazoline, alpha1A-Adrenoceptor Agonists;alpha2A(2D)-Adrenoceptor Agonists targeting ADRA1B, ADRA1A, ADRA2A, HTR1E (Novartis, 4636)
Link: https://pubchem.ncbi.nlm.nih.gov/compound/4636
Set type: drug perturbation
Association: gene-drug perturbation associations by differential expression of gene following drug perturbation
Measurement: gene expression by RNA-seq

Increased expression (145):
- RPL38 (ribosomal protein L38)
- RPLP2 (ribosomal protein lateral stalk subunit P2)
- UQCR10 (ubiquinol-cytochrome c reductase, complex III subunit X)
- RPS21 (ribosomal protein S21)
- RPS29 (ribosomal protein S29)
- FAU (FAU ubiquitin like and ribosomal protein S30 fusion)
- RPLP1 (ribosomal protein lateral stalk subunit P1)
- MYL12B (myosin light chain 12B)
- RPS15 (ribosomal protein S15)
- RPL37A (ribosomal protein L37a)
- UQCR11 (ubiquinol-cytochrome c reductase, complex III subunit XI)
- UBC (ubiquitin C)
- ROMO1 (reactive oxygen species modulator 1)
- RPL37 (ribosomal protein L37)
- ATP5F1E (ATP synthase F1 subunit epsilon)
- UBB (ubiquitin B)
- NDUFA9 (NADH:ubiquinone oxidoreductase subunit A9)
- RPS27 (ribosomal protein S27)
- SSR4 (signal sequence receptor subunit 4)
- MRPL14 (mitochondrial ribosomal protein L14)
- UQCC3 (ubiquinol-cytochrome c reductase complex assembly factor 3)
- NDUFC2 (NADH:ubiquinone oxidoreductase subunit C2)
- VPS28 (VPS28 subunit of ESCRT-I)
- TIMM10 (translocase of inner mitochondrial membrane 10)
- UBA52 (ubiquitin A-52 residue ribosomal protein fusion product 1)
- COX6A1 (cytochrome c oxidase subunit 6A1)
- ATOX1 (antioxidant 1 copper chaperone)
- C19orf33 (chromosome 19 open reading frame 33)
- COX6B1 (cytochrome c oxidase subunit 6B1)
- COX7A2 (cytochrome c oxidase subunit 7A2)
- POLR2L (RNA polymerase II, I and III subunit L)
- SNRPD2 (small nuclear ribonucleoprotein D2 polypeptide)
- RPL18 (ribosomal protein L18)
- TIMP1 (TIMP metallopeptidase inhibitor 1)
- PRDX5 (peroxiredoxin 5)
- NAA38 (N-alpha-acetyltransferase 38, NatC auxiliary subunit)
- RPS3 (ribosomal protein S3)
- PSMC3 (proteasome 26S subunit, ATPase 3)
- UBL5 (ubiquitin like 5)
- RPS10 (ribosomal protein S10)
- MTLN (mitoregulin)
- NDUFA11 (NADH:ubiquinone oxidoreductase subunit A11)
- UQCRQ (ubiquinol-cytochrome c reductase complex III subunit VII)
- SNRPC (small nuclear ribonucleoprotein polypeptide C)
- RPL19 (ribosomal protein L19)
- S100A2 (S100 calcium binding protein A2)
- LSM7 (LSM7 homolog, U6 small nuclear RNA and mRNA degradation associated)
- ZNHIT1 (zinc finger HIT-type containing 1)
- RPL31 (ribosomal protein L31)
- MT1E (metallothionein 1E)
- RPL36 (ribosomal protein L36)
- ANXA2 (annexin A2)
- MT2A (metallothionein 2A)
- PSMB1 (proteasome 20S subunit beta 1)
- S100A10 (S100 calcium binding protein A10)
- MRPL52 (mitochondrial ribosomal protein L52)
- GSTP1 (glutathione S-transferase pi 1)
- NDUFB9 (NADH:ubiquinone oxidoreductase subunit B9)
- ATP5MF (ATP synthase membrane subunit f)
- PSMB6 (proteasome 20S subunit beta 6)
- GAPDH (glyceraldehyde-3-phosphate dehydrogenase)
- VTA1 (vesicle trafficking 1)
- COX8A (cytochrome c oxidase subunit 8A)
- BLVRB (biliverdin reductase B)
- NME1 (NME/NM23 nucleoside diphosphate kinase 1)
- CCNI (cyclin I)
- DDTL (D-dopachrome tautomerase like)
- BUD23 (BUD23 rRNA methyltransferase and ribosome maturation factor)
- KPNA2 (karyopherin subunit alpha 2)
- PSMB3 (proteasome 20S subunit beta 3)
- TMEM109 (transmembrane protein 109)
- TUBA3C (tubulin alpha 3c)
- TSTD1 (thiosulfate sulfurtransferase like domain containing 1)
- NDUFA13 (NADH:ubiquinone oxidoreductase subunit A13)
- NDUFB11 (NADH:ubiquinone oxidoreductase subunit B11)
- RPS16 (ribosomal protein S16)
- RPS5 (ribosomal protein S5)
- OST4 (oligosaccharyltransferase complex subunit 4, non-catalytic)
- TBCB (tubulin folding cofactor B)
- HSPA8 (heat shock protein family A (Hsp70) member 8)
- RPL27 (ribosomal protein L27)
- MRPL51 (mitochondrial ribosomal protein L51)
- GSDMD (gasdermin D)
- SF3B5 (splicing factor 3b subunit 5)
- RPL35 (ribosomal protein L35)
- ELOB (elongin B)
- POLR2G (RNA polymerase II subunit G)
- TMSB10 (thymosin beta 10)
- RPS14 (ribosomal protein S14)
- RPL13A (ribosomal protein L13a)
- HDGF (heparin binding growth factor)
- SNU13 (small nuclear ribonucleoprotein 13)
- NDUFB6 (NADH:ubiquinone oxidoreductase subunit B6)
- NDUFA3 (NADH:ubiquinone oxidoreductase subunit A3)
- RPL41 (ribosomal protein L41)
- MZT2A (mitotic spindle organizing protein 2A)
- LAMTOR4 (late endosomal/lysosomal adaptor, MAPK and MTOR activator 4)
- MZT2B (mitotic spindle organizing protein 2B)
- MRPL36 (mitochondrial ribosomal protein L36)
- GSTO1 (glutathione S-transferase omega 1)
- S100A6 (S100 calcium binding protein A6)
- RPS19 (ribosomal protein S19)
- ATP5MC1 (ATP synthase membrane subunit c locus 1)
- BOLA2B (bolA family member 2B)
- CISD3 (CDGSH iron sulfur domain 3)
- TRAP1 (TNF receptor associated protein 1)
- RPL35A (ribosomal protein L35a)
- ATP5F1C (ATP synthase F1 subunit gamma)
- ANAPC11 (anaphase promoting complex subunit 11)
- CHURC1-FNTB (CHURC1-FNTB readthrough)
- RPS9 (ribosomal protein S9)
- NDUFA2 (NADH:ubiquinone oxidoreductase subunit A2)
- EIF6 (eukaryotic translation initiation factor 6)
- PSMC5 (proteasome 26S subunit, ATPase 5)
- COXFA4 (cytochrome c oxidase associated subunit FA4)
- CENPX (centromere protein X)
- NDUFAF8 (NADH:ubiquinone oxidoreductase complex assembly factor 8)
- S100A9 (S100 calcium binding protein A9)
- DTYMK (deoxythymidylate kinase)
- CCT5 (chaperonin containing TCP1 subunit 5)
- UFD1 (ubiquitin recognition factor in ER associated degradation 1)
- UFM1 (ubiquitin fold modifier 1)
- NDUFS5 (NADH:ubiquinone oxidoreductase subunit S5)
- HIGD2A (HIG1 hypoxia inducible domain family member 2A)
- LOC112694756 (uncharaterized LOC112694756)
- MRPL40 (mitochondrial ribosomal protein L40)
- RPL18A (ribosomal protein L18a)
- MGST3 (microsomal glutathione S-transferase 3)
- RPL34 (ribosomal protein L34)
- CCDC142 (coiled-coil domain containing 142)
- TEKT4 (tektin 4)
- RPS17 (ribosomal protein S17)
- PHPT1 (phosphohistidine phosphatase 1)
- ANXA1 (annexin A1)
- FIS1 (fission, mitochondrial 1)
- RPS15A (ribosomal protein S15a)
- RPL30 (ribosomal protein L30)
- TSPO (translocator protein)
- DYNLL1 (dynein light chain LC8-type 1)
- LAGE3 (L antigen family member 3)
- SNRPB (small nuclear ribonucleoprotein polypeptides B and B1)
- COX4I1 (cytochrome c oxidase subunit 4I1)
- IMPDH2 (inosine monophosphate dehydrogenase 2)
- MRPS34 (mitochondrial ribosomal protein S34)
- TUBA1B (tubulin alpha 1b)

Decreased expression (21):
- SF3B6 (splicing factor 3b subunit 6)
- ATP6V0C (ATPase H+ transporting V0 subunit c)
- PMEPA1 (prostate transmembrane protein, androgen induced 1)
- MYL6 (myosin light chain 6)
- MCM3 (minichromosome maintenance complex component 3)
- SPG21 (SPG21 abhydrolase domain containing, maspardin)
- EI24 (EI24 autophagy associated transmembrane protein)
- KPNB1 (karyopherin subunit beta 1)
- NONO (non-POU domain containing octamer binding)
- PKM (pyruvate kinase M1/2)
- DNAJC11 (DnaJ heat shock protein family (Hsp40) member C11)
- TLN1 (talin 1)
- SIN3A (SIN3 transcription regulator family member A)
- PPDPF (pancreatic progenitor cell differentiation and proliferation factor)
- FSCN1 (fascin actin-bundling protein 1)
- ZNF740 (zinc finger protein 740)
- EXOC3 (exocyst complex component 3)
- UBAC1 (UBA domain containing 1)
- ACO2 (aconitase 2)
- COL1A1 (collagen type I alpha 1 chain)
- ARID1A (AT-rich interaction domain 1A)
